Organism: Homo sapiens
Source: Harmonizome dataset Carcinogenome Chemical Perturbation Carcinogenicity Signatures
Set type: small molecule perturbation
Association: gene-small molecule perturbation associations by differential expression of gene following small molecule perturbation
Measurement: gene expression by L1000 assay

Increased expression (8):
DLK1, EPN2, SSBP2, CCNA1, KLHL21, NVL, FBXL12, CORO1A

Decreased expression (6):
SLC25A46, MT2A, STAT1, ELL2, CZIB, TM9SF3

Gene set: CRCGN015_MCF10A_48H:E24
norethindrone 11.12 um perturbation at 48 h in MCF10A (Carcinogenome)
